Organism: Homo sapiens
Source: Harmonizome dataset LINCS L1000 CMAP Signatures of Differentially Expressed Genes for Small Molecules
Set type: small molecule perturbation
Association: gene-small molecule associations by differential expression of gene following small molecule perturbation
Measurement: gene expression by L1000 assay

Increased expression (35):
HMOX1, 1060P11.3, TXNRD1, ADA2, CTSS, NR4A2, HSPA1A, CSRP1, GLUL, DDIT4, DNAJB1, JMJD6, IER5, HSPA6, TPM2, MFAP5, FTH1, CEBPB, SORBS1, GPNMB, CXCL8, CD163, INSIG1, CDKN1A, HSPH1,
MAN1A1, DCN, JUN, GPX2, FOXO3, SLC7A11, HERPUD1, PIR, SLC2A3, ZFP36

Decreased expression (20):
- DAG1 (dystroglycan 1)
- NEDD9 (neural precursor cell expressed, developmentally down-regulated 9)
- MYC (MYC proto-oncogene, bHLH transcription factor)
- CD24 (CD24 molecule)
- BEX3 (brain expressed X-linked 3)
- MME (membrane metalloendopeptidase)
- SLPI (secretory leukocyte peptidase inhibitor)
- B3GNT1
- NEFL (neurofilament light chain)
- NPY (neuropeptide Y)
- FABP7 (fatty acid binding protein 7)
- ACSL1 (acyl-CoA synthetase long chain family member 1)
- KRT7 (keratin 7)
- DKK1 (dickkopf Wnt signaling pathway inhibitor 1)
- ALDH1A2 (aldehyde dehydrogenase 1 family member A2)
- TNFSF10 (TNF superfamily member 10)
- PDZK1IP1 (PDZK1 interacting protein 1)
- GLRX (glutaredoxin)
- SCGB2A2 (secretoglobin family 2A member 2)
- ANK3 (ankyrin 3)

Set: BRD-A72180425_2-[(chloroacetyl)(4-methoxyphenyl)amino]-N-(2-phenylethyl)-2-thien-2-ylacetamide_VCAP_6.0_h_10.0_um
